BRD-K43566466
Homo sapiens, Harmonizome dataset LINCS L1000 CMAP Chemical Perturbation Consensus Signatures

Set type: small molecule perturbation
Association: gene-small molecule associations by differential expression of gene following small molecule perturbation
Measurement: gene expression by L1000 assay

Increased expression (12):
RASGRP3, PPIEL, CNDP2, MEF2C, FA2H, BRWD1, WDR7, PAXBP1, COPB2, INPP5B, GPR4, PIH1D1

Decreased expression (21):
FIS1, RPS5, FBXO11, CASP7, NKIRAS2, MAGEA11, APBB2, RPL19, ZNF76, EMP2, HBE1, SYCP1, FXYD6, SCGB1D1, PLCB3, TUBB6, TNFRSF9, RPL35, GNGT1, CACNA2D2, RPS29
